quercetin 5280343 human GSE7259 sample 3416
Homo sapiens, Enrichr library Drug Perturbations from GEO

Study: GSE7259
Set type: genes differentially expressed after treatment with a drug or compound
Resource: http://www.ncbi.nlm.nih.gov/geo/

Up-regulated or higher (327):
ALDOA, STRAP, SINHCAF, PSMC6, TMEM123, CCT4, SDCBP, CANX, KPNA2, RPL23A, RAB5IF, PERP, GLRX, RPL8, SARAF, GCH1, SLC11A2, RPS6, SNRPD3, RPLP0, HNRNPAB, IARS1, EEF1A1P9, PPA1, NQO1,
ACTG1, GARS1, PPIA, S100A14, HLA-A, ACTB, ODC1, UBE2S, RPL41, NIPSNAP2, IST1, DEK, RRM2, EFNB2, RAC1, TPX2, HSPA5, ERO1A, RPL35, DUSP5, CLIC1, MKNK2, TMED10, VPS26A, TPT1,
EEF1G, CYB5R3, P4HA2, TXNRD1, PPP2CA, TFRC, HNRNPC, KIF5B, PFKP, YWHAZ, TIPARP, CSE1L, YME1L1, LAPTM4A, CCT7, RGPD8, VAPA, TRIB3, LPGAT1, DSP, PDIA3, AARS1, USP14, RHOB, HSP90B1,
DHX15, EIF4A2, MYL12B, SLC25A6, ACAT2, FNDC3B, DYNLL1, NUCLEOLIN, LDHB, RBM12, HSD17B12, ADIPOR2, TUBB4B, CCNB1, CFAP20, ACTR2, MAPK6, KCMF1, PGK1, PTGES3, H3-3B, RPL37A, PIGZ, SRSF3, ARL6IP1,
RHOA, RPS19, H1-0, SEM1, SNRPB, PMPCB, TENT5A, UBC, CKS2, DPYSL2, YBX1, MTHFD2, RPS24, PSAP, IGFBP2, UGT1A10, PAM, KRT18, FN1, MMD, PCLAF, HSP90AA1, ARPC2, PPP1CC, MXRA7,
EIF4A1, PSMA1, RPL18AP3, HNRNPH3, RPL15, GLO1, PRDX1, RSL24D1, SPINT2, RPS16, MAPRE1, ACTR3, RBCK1, HIGD1A, CLDN4, INPP5A, CDK2AP1, PCMT1, TSPAN8, RPLP2, AKR1C1, SRSF5, NOP53, SLC2A14, HMGB2,
TRIB1, P4HA1, RPS15A, TMSB10, ATP1B3, CYBA, F2RL1, LAPTM4B, YBX3, LCP1, PTMA, NUSAP1, PLAC8, MANF, SLC2A1, BSG, SERPINH1, EIF2S2, CALM2, RPL17, MYC, AURKA, CDH1, HAVCR1, TMED9,
GFPT1, RPS2, KRT8, PRDX6, BZW1, SDC4, NAMPT, UGT1A4, GPI, S100P, ASRGL1, LRRC59, ANXA2, HNRNPA1, SLC2A3, CALU, CSTB, ANP32B, PRSS23, HSPD1, ACLY, GGH, ARF1, DSG2, ZWINT,
SLC38A2, RAB1A, RPL12, PSMD7, FDFT1, YWHAQ, CLTC, PTTG1, STK24, RPLP0P6, HMGB1, ID1, UGP2, LOC100129361, ALDH1A1, CYP1A1, PSMA6, KRT20, PABPC3, CXADR, AGPAT2, RNF114, CYFIP1, MIR22HG, RACK1,
HSD17B11, CCT5, EEF1B2, NME1-NME2, ADAM9, YTHDF1, HSPA1A, S100A6, SLC20A1, RPL4, IER3, GORASP2, PPIB, ZG16, LGALS3, NCBP2, TUBA1B, RPL32, DDOST, PLOD2, TM4SF1, EIF5, H2AZ1, RAN, FBL,
TMEM106B, UBE2C, CCT2, HNRNPA1P10, UBA52, SLC26A2, CCNI, RPL7A, SPCS2P4, IFNGR1, ATP1B1, ZNF207, EEF1A1, NPM1, TAF1D, KRT19, APOA4, CD9, HSP90AB1, IMPDH2, TNFRSF21, TUBB, INSIG1, ENO1, GADD45A,
CCNB1IP1, GPRC5A, TUBA1C, CCNB2, EIF1, VDAC1, AGPS, TMED2, RPS12, TMEM41B, CKS1B, NAE1, TMBIM1, GPX3, AKR1C2, RPL36AL, NAA50, PTMAP5, VDAC2, GNRH2, PCK1, CDK1, SLC39A14, CAMK2N1, RPS3A,
SCD, TKT, CLDN7, ITGAV, SAT1, POMP, GAPDH, TUBB3, SLC25A3, PCBP1, TMSB4X, ATF3, CORO1C, ABCG2, ATP6V1A, RPSA, MCM6, EMP1, RARS1, HMMR, ATF4, CEACAM6, APOBEC3B, PACSIN2, CSNK1A1,
OAZ1, SLC38A1

Down-regulated or lower (273):
A1CF, ABAT, ACADM, ACE2, ACOX2, ADD3, ADH5, AFP, AGR2, AHSG, AKAP7, AKR1A1, AKR1C3, AKR1D1, ALDH6A1, ALDH9A1, AMOTL2, AMZ2, AOC1, APOA1, APOA2, APOB, APOE, APOH, APOM,
ASS1, ATOX1, ATP5F1E, ATP5ME, ATP5MG, ATP5MJ, ATP5PB, ATP5PD, ATP5PF, ATRAID, ATRN, BCL2L14, BDH2, BPHL, C1orf115, C3, CA2, CAT, CCNG2, CD302, CDHR5, CEL, CERS2, CES1, CHPT1,
CISD1, COL2A1, COL5A2, COX17, COX5A, COX5B, COX6A1, COX6B1, COX6C, COX7A2, COX7B, COX7C, COX8A, COXFA4, CPS1, CREG1, CROT, CSNK2B, CST3, CTSA, CTSH, CUTA, CYP2B6, DDC, DDX5,
DHRS11, DNASE1, DPP4, ECHS1, ECI2, EFNA1, EIF3K, EPCAM, EPHX2, FABP6, FAM13A, FCGRT, FGA, FGB, FGG, FIS1, FTH1P5, FXYD3, G0S2, GABARAP, GATA6, GATM, GHITM, GLDC, GLS,
GLUD1, GNAS, GNPAT, GPC3, GRAMD2B, GSN, GSTA1, GSTA3, GSTA4, GSTK1, GTF2IP1, H2BC12, H3P6, HADH, HADHB, HEBP1, HHLA2, HINT1, HMGCS2, HNRNPH2, HPN, HSPE1, ID2, IDH1, IGF2BP2,
ISCU, ITPRID2, KDM3A, KMT5B, KNG1, KRCC1, LETMD1, LGALS14, LGALS2, LGSN, LUC7L3, MAOB, MBNL1, MEP1A, MPC1, MRPL13, MRPS33, MST1, MT1F, MTTP, MYO1A, NDFIP1, NDUFA1, NDUFA10, NDUFA13,
NDUFA3, NDUFAB1, NDUFB1, NDUFB2, NDUFB4, NDUFB5, NDUFC1, NDUFV2, NET1, NFIL3, NHERF1, NOP10, NR2F2, NSA2, OAT, ORM2, PBLD, PDCD10, PDIA5, PDLIM1, PDZK1, PEBP1, PEG10, PEPD, PHYH,
PI3, PI4KAP1, PIGT, PNRC1, PON2, PON3, PPP1R11, PRR15L, PSME1, PTDSS1, PTPRO, RBP4, RGN, RIDA, RNF128, RPL10, RPL19, RPL21, RPL26, RPL27, RPL27A, RPL30, RPL34, RPL36, RPL36A,
RPL39, RPL6, RPS20, RPS23, RPS25, RPS26, RPS27, RPS27A, RPS27L, RPS3, S100A10, S100G, SC5D, SCGN, SCP2, SEC31A, SEC31B, SELENOP, SERPINA1, SERPINC1, SERPIND1, SH3YL1, SI, SLC1A1, SLC25A36,
SLC26A3, SLC2A2, SLC30A1, SLC35D2, SLC36A1, SLC37A4, SLC7A9, SLCO2B1, SOD1, SPATA20, SPCS1, SPINK1, SRP9, SSR4, ST6GAL1, SUCLA2, SUCLG1, SULT1C2, SUMO2, TBCA, TDP2, TF, TFEC, TFF2, TIMM8B,
TM9SF2, TMA7, TMEM126B, TMEM14A, TMEM258, TOMM6, TOMM7, TPD52L1, TPI1, TPP1, TRAPPC2L, TSC22D1, TTR, UBE4A, UBL3, UPB1, UQCR10, UQCR11, UQCRB, VIL1, VTN, ZNF189, ZNF91
